Organism: Homo sapiens
Source: Enrichr library LINCS L1000 Chem Pert
Set type: genes differentially expressed after treatment with a drug or compound
Resource: https://clue.io/

Up-regulated or higher (137):
ACKR3, AKR1C1, AKR1C2, ALCAM, ALDH2, ANXA4, ARMCX1, ARMCX3, ARMCX6, ATP9A, BAMBI, BHMT2, BLNK, BTG1, C3, C5, CAPN1, CAT, CBLB, CCNG2, CD24, CDH1, CDKN1C, CEBPD, CFB,
CLU, CP, CRYAB, CTSA, CYP4B1, DDX17, DEFB1, DHCR24, DNAJB2, DNAJB9, DNAJC15, DSP, EFNA1, EIF2AK3, FGA, FGB, FGG, FOXO1, FTH1, GLUL, GPER1, GPNMB, GPX2, GPX3, GSN,
H2AC6, H2BC5, HERPUD1, HEY1, HLA-DQA1, HMGCS1, HMOX1, HSPB1, HSPG2, IDH1, IRF9, JUP, KCNJ16, KLHL24, KRT19, LAMP2, LCN2, LITAF, LRRC8D, LSS, LYN, MAGED2, MME, MPPED2, MSMO1,
MUC1, MVP, MYL9, MYO1B, NDRG1, NEAT1, NEBL, NFIL3, NID2, NOTCH1, NR3C1, NRCAM, NUPR1, OLFML2A, OPN3, PBXIP1, PDCD4, PECAM1, PERP, PIEZO2, PIK3R3, PPL, PRSS23, PSAP, QPRT,
RAB9A, RALGDS, RHOQ, S100A8, S100P, SAT1, SC5D, SCARB1, SCD, SCG5, SCNN1A, SEL1L3, SEPHS2, SERPINF1, SIDT2, SLC15A2, SLC2A10, SLPI, SPON2, SQLE, STAB1, SULT1A1, SYNE2, TM7SF2, TPP1,
TPST2, TRIM29, TTC39A, UCP2, UGDH, VAMP8, VAV3, VDAC1, VTCN1, XBP1, YPEL5, ZNF91

Down-regulated or lower (158):
ANP32E, AQP3, ASF1B, ASPM, ATAD2, AURKA, BHLHE41, BIRC5, BOP1, BRCA1, BUB1, CAPN2, CCL2, CCN1, CCNA2, CCNB2, CCND1, CCNF, CDC20, CDC25A, CDC45, CDC6, CDC7, CDCA3, CDCA4,
CDK1, CDKN2C, CDKN3, CDT1, CENPA, CENPE, CENPF, CENPN, CENPU, CEP55, DBF4, DHFR, DLGAP5, DNAJC9, DSCC1, DTL, DUSP4, DUSP6, ECT2, EIF5, EREG, ESPL1, ETV5, EXO1, EZH2,
FABP5, FANCI, FEN1, FOSL1, FOXM1, FXYD5, GDF15, GINS1, GINS2, GMNN, GTSE1, HELLS, HERC5, HJURP, HMGA1, HMGB2, HMMR, HOPX, HSP90AA1, IER3, JADE2, KIF11, KIF14, KIF15, KIF18B,
KIF20A, KIF4A, LIF, MAD2L1, MCM10, MCM2, MCM3, MCM4, MCM5, MCM6, MCM7, MELK, MKI67, MSH2, MTHFD1, MTHFD2, MYBL1, MYC, NCAPG, NCAPG2, NCAPH, NDC80, NEK2, NFIB, NT5E,
NUSAP1, PBK, PCLAF, PCNA, PDE4B, PDLIM3, PHLDA1, PHLDA2, PLAT, PLCB3, PLK4, PMP22, PNMA2, POLE2, PPARG, PRC1, PRIM1, PRKD3, PTN, RACGAP1, RAD51AP1, RANBP1, RBBP8, RFC2, RFC3,
RFC4, RNASEH2A, RRM1, RRM2, S100A2, SERPINE2, SIVA1, SLIRP, SMCHD1, SNRPB, SPRY2, SRSF7, STX1A, SUV39H1, TACC3, TDP1, TIMELESS, TIPIN, TMEM158, TOP2A, TPX2, TRIP13, TTK, TUBG1, TYMS,
UBE2S, UBR7, UNG, USP1, VRK1, YKT6, YRDC, ZWINT

Set: LJP005 HCC515 24H-trametinib-1.11
